Organism: Homo sapiens
Source: BioGRID ORCS
Library: GECKO v2 (CRISPRn, knockout, Cas9)
Format: Pool, positive and negative selection
Genes scored: 18862
Analysis: Mann-Whitney U test
Hit criterion: Score.2 (FDR) < 0.05
Study: Reddy A (2017), PMID 28985567

Hits (432):
RPS11 RNASEH1 COLEC11 TIMM13 CIAO2B LCK DPAGT1 ZBTB17 POLG2 XRCC6 NCAPG2 PCNA TUBA1B NOC4L NMD3 FLAD1 CHST14 RBM14 CMIP DHODH MFN2 TBR1 DCTN3 ING3 FLCN
AIRIM EIF3M MRPL27 RPS26 ATP6V0C WDR74 SPCS1 INO80B VPS54 SH3BP5L CLTB EIF6 RPLP2 GPX4 TEN1 RPL35A POLR3K PTX3 PUF60 PPCDC MBOAT7 GTF2E2 PMM2 CDC73 LOC7795
MRPL12 CCNA2 RAD9A PPP4C MRPL4 POLR2I CCDC47 COG4 GEMIN4 TAF13 ASIP LARS2 UBALD2 DPF2 TUBGCP4 REL SDCBP MRPL57 EXOSC2 TCF3 NMNAT1 MRPS23 HMGB1 NSF ARID4B
DDX18 TMEM230 UBE2J1 YARS2 PPP1R12A ATP6V0D1 GAPDH IARS2 GIPC1 COQ2 RPL18A WDR43 COX4I1 HSPA14 CAPZB MAD2L1 MED23 STX4 LAMTOR4 ELP3 PRAMEF1 NOP14 SLC16A11 MED19 CHRNA4
SCD COX15 GTF3C4 ALDOA IGLON5 BUD31 PSMD1 SEBOX EED METTL17 TSR1 PTPMT1 CENPM IMP4 VMA12 MAP4K2 ZMYM3 SMARCD1 RPS28 UBE2M ARF1 SCAP NAA30 IRF4 TXNL4A
TMEM147 HAPLN2 RSL24D1 MAB21L4 EMC6 HCFC1 SP1 PDCD10 DCPS UBALD1 RPL13A CD19 TMEM247 CTDP1 RBFA ST20 RPL12 DGKZ WAS CEBPZ RHOH LSM2 IRF2BP2 BRF1 HSPA8
PRPF4 SFPQ GPAT4 EIF4A2 RPL32 CPSF4 EMG1 POLE3 SEC61A1 GFM1 CWC25 NDUFAF3 SNAPC2 MCM5 HARS1 PSMA5 TBP SF1 CNOT3 KCNQ2 RPS19 SPDYE5 SLIRP KATNB1 NOP9
SNRNP25 MRPS6 POLR2D MAX MRPL3 CAP1 DARS2 MAPRE1 NDEL1 EIF3I GTF3C1 NDUFAF7 POP7 RTEL1 EIF2B2 SZRD1 RTF1 NSUN2 SPATA31A7 METTL2B MT1F GRSF1 RPS15A TRAF3 SON
MYC COPS6 RACK1 SHQ1 SNAPC5 RBM8A MRPL53 YPEL5 ROCK2 MRPL23 SPIB MTOR COG1 SBNO1 SAFB MED12 VARS1 UBXN1 RPS9 VPS37B RBM6 MRPL28 GEMIN5 TUBB PSMD14
CIAO1 MRPL36 RPS21 USP10 DYRK1A ABCB7 HDIP1 KPNB1 RBM39 PPP1R2 MRPS12 MED20 FRMD3 RPA1 SNAPIN EIF3F UQCRC2 ABT1 DESI2 EGR4 OR2AE1 HLX SAMD11 MAPK4 FLRT1
KRT6B USP17L11 ADD3 AMTN DEFA1 NF1 LONRF1 IQCB1 SEC11A PCBP3 TSPY1 APOA2 SPTLC3 TSNAX CHGB SACK1B C4orf33 PPME1 JUP HNRNPDL LEPROT GSTO1 BPY2 TMEM18 F9
CEACAM1 FLNA OR1L3 LDOC1 PKIB ELAVL2 ARHGAP31 PIGC NR2E1 CALM3 SESN1 DAZ1 TJP1 C19orf81 FAM149B1 PCDHGA1 ASIC5 TMBIM6 USP45 ZNF711 DNAJC21 GRAP2 RUNDC3A LRRC40 SERPINF1
CASK EGLN1 HPGDS UBASH3A PLSCR2 OLR1 DDX17 CLUH ORMDL1 CCIN GPX7 RBMY1A1 SLC15A1 SNCA LRP10 ALKBH5 H3C10 UGT1A1 FBXO21 SLC66A2 CGA CYYR1 ZMAT1 PCDHA1 RPP30
GIMAP4 NLRP7 GNE PPP4R4 TCF20 ABCA8 MFHAS1 PINX1 TRIM24 SPATA31A1 NCOR1 CLDN15 SPATS2L GSK3B DZANK1 SPANXA1 STOX1 TAS2R60 DDX3X LEPROTL1 RASA2 ZC2HC1A PCDH15 ERGIC2 OR52D1
STARD3NL PRRC2A USP20 KHDRBS1 URAD ALG1L1P SCRG1 LYNX1 ILDR2 IVL ITM2B DNAJC13 CCDC30 NR3C1 OR5K1 UBAP2L DCAF6 THAP6 SETD5 ZNF484 TRDMT1 CD93 PDE3B DEFB104A GSKIP
CEP41 ABHD3 UQCC3 MGA CHAC2 VAMP7 APPL2 CACHD1 TOPAZ1 OGT PLCL2 SERINC1 PAPPA SELENOP KCNV1 TRIP11 SAGE1 SAMD13 PMP2 FAM149A DPP9 CYRIB INKA1 TTC21A HNRNPA2B1
PCDH11X NRK IL33 MRPL15 TLL1 ZNF570 RELB TAF15 UBE2G1 CIC OR5M10 HNRNPLL BCL2L11 GCC1 GIGYF1 TGFB1 USP26 KAT6A AFG1L HDAC7 CNKSR2 PHYHIP IL18R1 LSM12 MTMR10
DGKD PTPRJ ATXN1L RALGAPB USP9X IFT22 SLC43A1

Screen: Cell-essential genes and growth restrictive genes in Pfeiffer
The authors screened lymphoma cell lines and determined which genes are significantly enriched or depleted after 14 doublings.
Cells: Pfeiffer (Lymphoblastoid Cell Line)
Setup: Timecourse, 14 Doublings
Phenotype: cell proliferation
